# ZNF781

Organism: Homo sapiens
Source: CM4AI KOLF21J CRISPRi Gene Perturbation Atlas, Harmonizome

Up-regulated genes (212):
MEOX2, KLHL41, SPMIP9, SPACA5, SCGB1A1, MINDY4B, EXTL2, GPR149, CHADL, PDE7B, CTF1, MLANA, KRT23, CYS1, DCLK1, INHBC, NPAP1, CCDC166, ITIH2, TPTE, CLDN22, GOLGA8M, GPX6, C1orf141, UGT8,
PENK, NPIPA9, CRX, LILRA6, NPAS4, SLC35G5, MUC15, ATXN7, TFAP2A, HMX3, OSBPL6, CRB1, NOG, CLNK, ITPRID1, ACTR3B, HNF1B, CXCL13, MMP20, SPATA31C1, CCL5, GATA2, H2AP, AADACL4, MT1HL1,
IL1A, PPEF2, FKBP1C, AMER3, ARL14EPL, CREB3, SMIM38, GRIN3B, CFAP157, CNTNAP4, LOC124906892, MYLK4, SLC17A3, ITGB2, PCDHA7, GPR160, TOR3A, TMEM156, PTGIR, KNG1, PARP15, OTUD6A, ACTR3, AXL, SLC28A2,
BTBD17, ZNF705D, MS4A15, BIRC3, TPH1, DLK1, TOM1L2, GATA3, TIMM10B, TNKS2, CSF1R, PIWIL1, SCN2B, NCOR2, ZCCHC17, SLC2A7, BHLHA9, BAHCC1, PPP1R3G, LIPC, PGGT1B, CMPK2, PHF21A, GJA3, CLCA4,
SLC35E4, CCER2, SKOR2, ZNF250, ANKRD61, FATE1, ALPG, PRG2, CLEC2A, TAF9B, GPR21, IGIP, EBF2, IPO5, MEIKIN, MMP10, CLEC19A, GMNC, ICMT, BICD1, CCR6, FAM219A, B3GALT2, SLC47A2, EIF3F,
CCL27, TMEM125, CRIP1, TP63, H2BW2, TGFB3, RTP3, SLC9A1, KRABD5, ALB, CHRNA1, ATP6V0D2, COQ8B, RRP1B, C1QTNF9, TEX53, CIROZ, GOLGA8R, RS1, PAX8, ZPBP, PRH2, DGCR6, NAIF1, ARMH2,
MNX1, GPR35, RRP8, C7orf57, BBS5, CSDC2, TBX10, LYST, ATP10B, AGR3, CDKN2A, BATF3, BTC, IGFL2, SPAG6, AKR1B10, BMP3, GDF6, TRIM44, CD300E, RTN4RL1, PLEKHG7, C7, ALOX5AP, SYNPO,
TEX9, RIMBP2, SRL, CHRD, EVPL, LAPTM5, LHX6, CXCL2, CCIN, GLUD2, PCDHGA2, GC, SHISA9, HAS1, TMEM151A, GRAP, LGSN, SHD, CD300LF, MOB2, CAPN14, GPR61, PTGER1, PIEZO2, MIF4GD,
IMPG2, CKM, NT5DC4, PHACTR3, MROH2A, RAB35, KHDC1L, SMCO1, CREB1, ARHGDIB, PCDHGB2, EPHB3
